GRIN2B
Homo sapiens, Harmonizome dataset LINCS L1000 CMAP CRISPR Knockout Consensus Signatures

glutamate receptor, ionotropic, N-methyl D-aspartate 2B. N-methyl-D-aspartate (NMDA) receptors are a class of ionotropic glutamate receptors. NMDA receptor channel has been shown to be involved in long-term potentiation, an activity-dependent increase in the efficiency of synaptic transmission thought to underlie certain kinds of memory and learning. NMDA receptor channels are heteromers composed of three different subunits: NR1 (GRIN1), NR2 (GRIN2A, GRIN2B, GRIN2C, or GRIN2D) and NR3 (GRIN3A or GRIN3B). The NR2 subunit acts as the agonist binding site for glutamate. This receptor is the predominant excitatory neurotransmitter receptor in the mammalian brain. [provided by RefSeq, Jul 2008] (NCBI Entrez Gene Database, 2904)

Link: https://ncbi.nlm.nih.gov/gene/2904
Set type: gene perturbation
Association: gene-gene associations by differential expression of gene A following perturbation of gene B
Measurement: gene expression by L1000 assay

Increased expression (250):
CA2, ADO, CPVL, HBB, FGFR3, ALCAM, ITGAE, TMSB15A, DCXR, RPA3, ACAT2, HOPX, IMPA2, NRGN, POLE2, CDCA4, SNCA, KLRB1, CDC42, PLPBP, ANXA6, DIRAS3, ECI2, ERGIC3, IFT52,
SRGN, RNF130, IGFBP2, BEX3, MOCS2, RPRD1A, WNT5A, ATG5, NME4, THYN1, BIRC5, SIVA1, COMMD10, LSM3, PBK, B3GNT1, AQP4, TSPAN6, CRIP2, NQO2, PRDX2, NUDT11, GSTO1, ABHD10, TFPI,
SNRPD2, RPL36, TCF21, LAGE3, GPM6A, ASH2L, GABARAPL2, SPINK2, TYRP1, TIMM8B, RNASE2, MRPS16, SLC4A4, DNAJA3, COPS4, LYZ, CETN2, GLUL, NRN1, SLC6A8, SLC25A37, EIF3I, ARL3, PPA2, NDUFB6,
FABP7, PFDN5, NHERF1, CRK, GANAB, RAB4A, GYPC, LST1, NDUFA7, COMMD8, RNASEH2A, TMEM100, DPYD, CSRP3, CD302, LINC00623, COQ2, FBXO11, ADH1C, DPY19L4, HSBP1, TAGLN2, GUCY2C, SLC22A4, CSPG5,
AMD1, HSD11B1, SLC35A3, LMNB1, PDP1, SLC2A4RG, IMPDH2, PSMC3, H2AC25, ITGB3BP, RMND1, LGALS13, SPC25, TEX30, PRR5L, HINT1, CLCA1, CSTA, UBE2E1, NUCKS1, CPS1, CD300A, HPF1, SFTPC, GEMIN2,
ATRAID, EIF5A, NDUFC1, NDUFS4, LRIG1, TFDP1, SELL, PDE2A, TFAP2C, ADAT1, RGS10, LSM1, NTS, TMEM14B, TTC1, PDHB, RNASE6, PMP2, PPIH, DCAF10, PRKD3, ATP5PD, PBX1, GLRX5, FOXG1,
NUDT21, NDUFA3, MRPS33, THAP1, MPO, SLC3A1, SKP1, TXNDC9, B3GNT2, BNIP3, CCKBR, EDN3, CNIH3, TMX1, MUC4, HOXC6, EAPP, SLC35A5, ILK, SPARC, MANF, F2R, SKIC8, BCL11A, RLIG1,
MSMO1, OLIG2, SDC2, PIN1, FCN3, CCNE2, PJA2, PTPRZ1, FJX1, FCER1A, RAD23B, SMARCD2, HS3ST1, CDKN3, SELENOW, GLTP, HADHA, RPP30, CNIH1, ERF, MYBL1, PPID, PRKAG1, SF3B5, ESD,
NDUFB5, RHOA, XPO7, PLGRKT, MRPL39, KLHL23, OSMR, RAD54B, TDP1, GUK1, ZDHHC4, PRKCQ, NUSAP1, NDUFB1, NXT2, FMO5, FAM162A, ACYP2, CD48, MRPL17, SOX11, RAB20, NPRL2, DLGAP5, ME2,
RMI1, RPS5, VBP1, CD99, GLOD4, DAXX, RCN2, NCAPG2, FPR1, SCAMP1, UAP1, ERLIN2, DYNLT1, ATP5MC2, SELENOT, CRIP1, S100A9, GINS1, MDFIC, AP1S1, ADH5, HSPA13, DEFB1, HMBS, CDCA3

Decreased expression (250):
CHAC1 HSPA1A HSPB1 ASS1 MX1 KRT14 PEG10 COL16A1 CCN2 FBLN1 AEBP1 TM4SF1 CRYAB CFB DCLK1 TFPI2 LGALS3BP CDKN1A AKR1C2 IFI6 IFI44L LAMB1 THBS4 ASNS STK26
SCGB1D2 NAV2 TGFBI RHOBTB3 HSPH1 KRT7 MXRA5 PARP12 SFRP4 CCL20 NID2 INPP4B MET CDH1 RTN2 TIPARP DYNLL1 COMP G0S2 CEACAM1 PLAAT3 ANK2 ISG15 ECM1 PERP
PLS3 IFI27 PCP4 EGFL6 SKIC2 SERPINA1 GPRC5A BMP2 RND3 CRISPLD2 PTN COL14A1 AKR1C1 OSR2 RGS16 HSPG2 SCGB2A2 IFIT1 COL5A2 AZGP1 MMP7 EPB41L3 HSPA6 CCN3 OGN
AK1 CTSK APOD GARS1 LEF1 SYNE3 SERPINB2 ACSL1 VEGFA AMIGO2 WARS1 PGGHG MID1 PLXND1 INHBA SERPINF1 TLE1 GADD45A CEL COL6A3 CYP1B1 NEFH SQSTM1 CKM PLXNB2
KRT17 DDIT3 DNAJB2 RRAGD EGR1 RUNX1T1 PRSS23 PAX5 NEAT1 CAPN3 AOPEP PCOLCE CHD7 TXLNA PTK2 HERC6 OFD1 ISG20 ALOX5 LAMB3 COL15A1 CHGB MICAL1 IFIT3 STK38
TUBB2B IFI44 CRABP2 OSBPL10 RSAD2 KANK1 ATF3 SCGB2A1 TGFB3 SNAI2 HSPB8 DCN AKAP9 GLS TXNRD1 ACTA1 COCH AMOTL2 GABRP ALDH1A1 NCOA2 MLLT3 ZFAND5 GNG11 FNDC3B
NEFM LCN2 CXCL11 GBP2 EPS8L2 OAS3 PDZRN3 SLC3A2 PLOD3 SLC7A5 IGHMBP2 PPFIA1 SPATS2L SCPEP1 OAS1 YBX3 NFATC3 ITSN2 H2BC5 GOLGA8H MVP HK1 LYN GRK5 MBNL2
XAF1 CXCL2 UCP2 IFRD1 LYST AKR1B1 DST MAPKBP1 SDCBP DSP UBR4 ZMYND8 CRISP3 EMP1 GPRC5B INAVA TUBB6 JAG1 SMAD7 PRRC2C AP3D1 USP47 DEPTOR CILP MINK1
ZCCHC8 SLC2A6 STK10 FHL2 DUSP6 ADIPOQ IGF2R CTSL SYNE1 C1S DOCK9 LAMC2 TNNC2 SERPING1 JUP WSB1 CLASP1 SMAD3 PLEKHA5 AKAP12 REV3L VTCN1 EIF5B PPP1R15A FMOD
RNF6 JUNB POU2AF1 TTN FTH1 ANKRD11 TPP1 MCM2 NBL1 ATP1A2 MAF GRN TGFA TPM1 RELB FOSB CLCN7 KDM6B AIM2 UPF2 SERPINH1 JAK1 CARD10 ANGPTL4 TBX3
